# CPC006 HEC108 6H-ingenol 3, 20-dibenzoate-10.0

Organism: Homo sapiens
Source: Enrichr library LINCS L1000 Chem Pert
Set type: genes differentially expressed after treatment with a drug or compound
Resource: https://clue.io/

Up-regulated or higher (84):
ARHGAP35 ZNHIT2 HLF USP1 TNIP1 CDKN2A CEP72 BTD CCHCR1 DNASE1L1 REX1BD HEBP1 CHMP6 CILP SMNDC1 ZWINT SYNGR3 ENPP1 FGF5 EDEM3 URI1 TMCO1 AQP1 CTNND1 CAV1
GATA1 TMEM230 CCND1 CDC14B ATP1A1 CCDC106 DLEC1 COL11A2 HSD17B11 APBB2 ARHGEF3 DHRS7 CTBP2 KIF2C GPR22 TCERG1 IL4R ANKRA2 ZNF783 SLC5A6 EN1 BCLAF1 ADRA1A COL1A1 APMAP
ZNF79 ZWILCH NABP1 MBD2 CA5BP1 AP1M2 YJU2 ARMC1 DPT IGFBP1 ASIC2 ZNHIT6 DNAI2 GJB5 AKR1B1 COPS7B PTK2B HLTF ATXN2L EIF4E2 DKK3 BZW1 ITGB3BP ZSWIM1 ASXL2
HLA-DRA ATP2B1 CCL5 ALOX5AP TANC2 SH3BP5 HEMK1 FAM149B1 EHMT1

Down-regulated or lower (42):
- DPT (dermatopontin)
- DNAH6 (dynein axonemal heavy chain 6)
- ARHGDIB (Rho GDP dissociation inhibitor beta)
- GNPDA1 (glucosamine-6-phosphate deaminase 1)
- RPAP1 (RNA polymerase II associated protein 1)
- HESX1 (HESX homeobox 1)
- BABAM2 (BRISC and BRCA1 A complex member 2)
- NOC2L (NOC2 like nucleolar associated transcriptional repressor)
- CDC42BPA (CDC42 binding protein kinase alpha)
- SPAG7 (sperm associated antigen 7)
- MCOLN1 (mucolipin TRP cation channel 1)
- POLR1HASP (POLR1H antisense, pseudogene)
- GP9 (glycoprotein IX platelet)
- FN1 (fibronectin 1)
- RSU1 (Ras suppressor protein 1)
- ANAPC5 (anaphase promoting complex subunit 5)
- ABCC8 (ATP binding cassette subfamily C member 8)
- TAPBPL (TAP binding protein like)
- ZNRF4 (zinc and ring finger 4)
- CBLL1 (Cbl proto-oncogene like 1)
- ABCC6 (ATP binding cassette subfamily C member 6)
- MAN2B1 (mannosidase alpha class 2B member 1)
- UTP25 (UTP25 small subunit processome component)
- AP3S2 (adaptor related protein complex 3 subunit sigma 2)
- TIMM17B (translocase of inner mitochondrial membrane 17B)
- NR1H2 (nuclear receptor subfamily 1 group H member 2)
- PTPRF (protein tyrosine phosphatase receptor type F)
- BTBD7 (BTB domain containing 7)
- ARTN (artemin)
- BLOC1S1 (biogenesis of lysosomal organelles complex 1 subunit 1)
- ABHD5 (abhydrolase domain containing 5, lysophosphatidic acid acyltransferase)
- SGF29 (SAGA complex associated factor 29)
- KDM4A (lysine demethylase 4A)
- HTR3A (5-hydroxytryptamine receptor 3A)
- CA9 (carbonic anhydrase 9)
- DAXX (death domain associated protein)
- GNAI2 (G protein subunit alpha i2)
- CHIC2 (cysteine rich hydrophobic domain 2)
- BLNK (B cell linker)
- ZNF93 (zinc finger protein 93)
- ZNF839 (zinc finger protein 839)
- ZP2 (zona pellucida glycoprotein 2)
